Gene list: SEC61A2
Species: Homo sapiens
Database: Harmonizome dataset CM4AI KOLF21J CRISPRi Gene Perturbation Atlas
Description: Sec61 alpha 2 subunit (S. cerevisiae). The protein encoded by this gene has similarity to a mouse protein which suggests a role in the insertion of secretory and membrane polypeptides into the endoplasmic reticulum. It may also be required for the assembly of membrane and secretory proteins. Alternative splicing results in multiple transcript variants. [provided by RefSeq, Dec 2008] (NCBI Entrez Gene Database, 55176)
Set type: gene perturbation
Association: gene-gene perturbation associations by differential expression of gene A following perturbation of gene B
Measurement: gene expression by RNA-seq

Increased expression (201):
MYL3, FOXI2, UBQLNL, KLRF1, TRIM55, TNFRSF19, KRT86, CAMK2B, NR4A3, ABCC9, NRAP, PSORS1C1, RAB3A, MYOM3, OR56B1, BCAS1, TWIST1, TCERG1L, TRPC7, GPR149, PTPN20, TMDD1, IRF2-DT, CCL3L3, SLC28A2,
EXOC1L, SPATA31F1, HCRTR2, CEP295NL, DMRTC1B, CSTL1, UCP1, MUC5B, GSTM2, TMA7B, SIRPB1, TNFSF15, FAM90A11, GFI1, IL18R1, KCNU1, GSTT2, SLC39A12, BFSP2, SLC35D4, PTK6, CRYGA, CRYGC, OR2L2, PARP10,
MOGAT3, OR1L8, TPSD1, HAS3, BIRC3, PCDHB6, MAGEA2, H1-6, GBP6, CCR8, CLDN22, SBSN, SAA1, C9, LRRC71, GATA5, FAM228A, GCSAM, LMNTD1, MLN, IL36G, RD3, ST6GALNAC1, CREB3L3, H3-5,
IGFL2, CDH5, SLC6A3, LILRA4, H3C13, ABCC3, SLC6A18, PLVAP, H2AC19, GPR4, TEX55, HBA2, TRIM63, CCN6, DSG1, ALPG, HOXC13, AGXT2, ZNF366, BCL2A1, APOH, LY6G6C, CRHBP, BARHL2, DLX3,
OTOP2, RUFY4, NT5C1A, OR4D2, OR13A1, MAPK11, TCEA3, SST, CCL17, CLEC4E, C11orf16, TRADD, ADAM7, VWA3B, UGT2B17, AQP8, VWA7, MS4A7, C8orf89, EPGN, CDRT15L2, LHX5, NAT2, RAB6C, ATP6V0D2,
ADAM18, OR51I1, OR51I2, CEACAM20, IGFN1, SCIN, TPRX1, GJC2, IL23R, CCDC83, BTG4, MSLN, DDI1, DMRTC1, C5AR2, DCAF8L2, POU4F1, REG1A, CIDEC, RNF222, GCM2, ANK3, SLC51B, KCNA1, ADH1A,
OSTF1, MID2, SHB, CFTR, SEC13, CHRNA3, SPINK6, FMO1, BTG2, VSTM2L, MTARC1, DPF1, XRN1, BTC, PRKG1, SLC38A4, UBAP1L, GPLD1, CHP2, BCKDK, LPAR2, TMEM74B, TSPYL1, PURB, ATP5F1E,
PGR, COBL, CTPS2, MUC12, UBA1, IER5L, DGUOK, BCL6, LMO1, LMOD3, SPATA13, TMEM250, CCL26, PIGB, POLR2E, GLMP, KNSTRN, FLAD1, SATL1, AGAP5, HDAC5, DCUN1D2, ABCC8, PLPP3, SYN1,
L3MBTL4

Decreased expression (105):
- CCDC159 (coiled-coil domain containing 159)
- LINC02798 (long independently transcribed non-coding RNA 2798)
- MPZL2 (myelin protein zero like 2)
- ANKRD63 (ankyrin repeat domain 63)
- OR2AJ1 (olfactory receptor family 2 subfamily AJ member 1)
- LCN12 (lipocalin 12)
- SLC71A2 (solute carrier family 71 member 2)
- PRDM16 (PR/SET domain 16)
- SLC22A9 (solute carrier family 22 member 9)
- BLOC1S3 (biogenesis of lysosomal organelles complex 1 subunit 3)
- POTEI (POTE ankyrin domain family member I)
- ZMYND15 (zinc finger MYND-type containing 15)
- TTBK1 (tau tubulin kinase 1)
- FAM221B (family with sequence similarity 221 member B)
- PKD1L1 (polycystin 1 like 1, transient receptor potential channel interacting)
- CCN5 (cellular communication network factor 5)
- SLC1A6 (solute carrier family 1 member 6)
- PRDM6 (PR/SET domain 6)
- FAM133A (family with sequence similarity 133 member A)
- STARD8 (StAR related lipid transfer domain containing 8)
- PCDHA1 (protocadherin alpha 1)
- OR2A1 (olfactory receptor family 2 subfamily A member 1)
- ISCA1 (iron-sulfur cluster assembly 1)
- LURAP1L (leucine rich adaptor protein 1 like)
- EGFL6 (EGF like domain multiple 6)
- HES3 (hes family bHLH transcription factor 3)
- LRTM3 (leucine rich repeat transmembrane protein 3)
- RGS11 (regulator of G protein signaling 11)
- RARB (retinoic acid receptor beta)
- SLC22A24 (solute carrier family 22 member 24)
- CCDC154 (coiled-coil domain containing 154)
- CLRN1 (clarin 1)
- TTC13 (tetratricopeptide repeat domain 13)
- ADGRD1 (adhesion G protein-coupled receptor D1)
- SEMG1 (semenogelin 1)
- C10orf105 (chromosome 10 open reading frame 105)
- MEIS1 (Meis homeobox 1)
- KCNA2 (potassium voltage-gated channel subfamily A member 2)
- PLA2G2A (phospholipase A2 group IIA)
- TBXA2R (thromboxane A2 receptor)
- MAPK15 (mitogen-activated protein kinase 15)
- RAP1GDS1 (Rap1 GTPase-GDP dissociation stimulator 1)
- KIF9 (kinesin family member 9)
- SLC2A1 (solute carrier family 2 member 1)
- TRAPPC3 (trafficking protein particle complex subunit 3)
- PCDHB9 (protocadherin beta 9)
- RHOC (ras homolog family member C)
- TINCR (TINCR ubiquitin domain containing)
- ZNF221 (zinc finger protein 221)
- LYG2 (lysozyme g2)
- ZNF165 (zinc finger protein 165)
- PDE4C (phosphodiesterase 4C)
- TMEM121 (transmembrane protein 121)
- P2RX7 (purinergic receptor P2X 7)
- SLC37A2 (solute carrier family 37 member 2)
- PCDHGB7 (protocadherin gamma subfamily B, 7)
- KLHL27 (kelch like family member 27)
- C17orf113 (chromosome 17 open reading frame 113)
- ACVR1C (activin A receptor type 1C)
- AK4 (adenylate kinase 4)
- GNB1 (G protein subunit beta 1)
- DSTYK (dual serine/threonine and tyrosine protein kinase)
- C20orf203 (chromosome 20 open reading frame 203)
- ABI3 (ABI family member 3)
- SERF1B (small EDRK-rich factor 1B)
- RSPH1 (radial spoke head component 1)
- TRPA1 (transient receptor potential cation channel subfamily A member 1)
- RGPD6 (RANBP2 like and GRIP domain containing 6)
- SYCE3 (synaptonemal complex central element protein 3)
- NCOA2 (nuclear receptor coactivator 2)
- HMGCS1 (3-hydroxy-3-methylglutaryl-CoA synthase 1)
- RPF1 (ribosome production factor 1 homolog)
- FREM3 (FRAS1 related extracellular matrix 3)
- LAMB2 (laminin subunit beta 2)
- SNTG2 (syntrophin gamma 2)
- TRAM1L1 (translocation associated membrane protein 1 like 1)
- ATG3 (autophagy related 3)
- ITSN1 (intersectin 1)
- NAPB (NSF attachment protein beta)
- UMPS (uridine monophosphate synthetase)
- ABCD3 (ATP binding cassette subfamily D member 3)
- LRRC47 (leucine rich repeat containing 47)
- BGN (biglycan)
- ZBTB42 (zinc finger and BTB domain containing 42)
- SMIM47 (small integral membrane protein 47)
- KCNH4 (potassium voltage-gated channel subfamily H member 4)
- EAPP (E2F associated phosphoprotein)
- KCNA3 (potassium voltage-gated channel subfamily A member 3)
- FKBP7 (FKBP prolyl isomerase 7)
- ZNF136 (zinc finger protein 136)
- ARPC3 (actin related protein 2/3 complex subunit 3)
- TMEM106A (transmembrane protein 106A)
- FOXO3 (forkhead box O3)
- MPST (mercaptopyruvate sulfurtransferase)
- NR1H2 (nuclear receptor subfamily 1 group H member 2)
- DNAJC8 (DnaJ heat shock protein family (Hsp40) member C8)
- GATD3 (glutamine amidotransferase class 1 domain containing 3)
- NDUFA1 (NADH:ubiquinone oxidoreductase subunit A1)
- KLHDC9 (kelch domain containing 9)
- RNF121 (ring finger protein 121)
- DLC1 (DLC1 Rho GTPase activating protein)
- SPSB4 (splA/ryanodine receptor domain and SOCS box containing 4)
- KGD4 (alpha-ketoglutarate dehydrogenase subunit 4)
- DDX11 (DEAD/H-box helicase 11)
- CEACAM19 (CEA cell adhesion molecule 19)
